Organism: Homo sapiens
Source: KEA3, L1000FWD kinase drug targets library
Content: genes that change under drugs that target the kinase (L1000)

Genes (456):
AARS1, ABCA8, ACOT13, ACSL3, ACTN1, ADAM10, ADD3, ADIPOR2, ADM, AKAP12, ALDH1A3, ALDOA, ALDOC, ALG5, ANK2, ANXA1, ANXA6, APOD, AQP3, AQP9, ARF4, ARHGEF2, ARID1A, ARL4A, ARL6IP1,
ARMCX3, ARMCX6, ASNS, ASPM, ASS1, ATF3, ATF4, ATP1A1, ATP6V1A, AURKA, BAMBI, BCHE, BET1, BLVRB, BNIP3, BNIP3L, BTBD3, BTG3, BUB1, CAB39, CADM1, CALCA, CALML4, CARS1, CAT,
CAV1, CBS, CCL2, CCN2, CCNB1IP1, CCNE2, CCNF, CCNG2, CCPG1, CD24, CD55, CD59, CD74, CD86, CD9, CDC20, CDC25B, CDC42BPA, CDC42EP4, CDCA3, CDH19, CDK19, CDKN1A, CEBPB, CEBPG,
CELSR2, CEMIP2, CENPE, CENPF, CFB, CHAC1, CIT, CLCA2, CLDN3, CNP, COG5, COL1A1, COL3A1, CREB3, CREM, CSGALNACT1, CSGALNACT2, CTH, CTSH, CXCL10, CXCL8, CYB561, CYP1B1, DAG1, DAP,
DBP, DDAH1, DDIT3, DDR1, DHCR24, DHCR7, DHRS3, DHRS7, DLGAP5, DLK1, DNAJB9, DNAJC10, DNAJC12, DNM1L, DPYSL3, DUSP1, DUSP4, DYRK3, EDNRB, EEF1AKMT3, EFEMP1, EGR3, EIF2B3, EIF2S2, EIF4EBP1,
EIF5, EML3, EMP2, EMX2, ENPP2, EPB41L2, EPHA3, ERBB3, ESR1, ETNK1, EXOSC8, F13A1, FAS, FASN, FCGBP, FGFR3, FHL2, FKBP11, FKBP1B, FLNA, FLNB, FOLR1, FOXO4, FST, FTH1,
FUCA1, FXYD3, FZD10, FZD7, GADD45A, GALNT2, GARS1, GAS7, GATA2, GBP1, GCH1, GCLM, GDF15, GFPT1, GLRX, GORASP2, GPRC5B, GRB10, GSN, GTF3A, GTSE1, H1-2, H2AC11, H2AC25, H2AC6,
H2AC8, H2AX, H2BC12, H2BC12L, H2BC5, H2BC6, H2BC7, H2BC8, H2BC9, H3C10, HBB, HBEGF, HDAC1, HDDC2, HERPUD1, HES1, HLA-DMA, HMG20B, HMGCR, HMOX1, HNRNPH2, HS3ST1, HSPA13, HSPA9, HYOU1,
IARS1, IARS2, ICAM2, ICAM3, IER3, IFI27, IFRD1, IGF1R, IGFBP5, IKZF1, INHBE, INSIG1, ITGAE, ITGB3, ITM2A, KCNJ15, KDELR2, KDELR3, KDM3A, KDM4B, KIF14, KIF20A, KLF4, KRT13, LAMA4,
LARP6, LDLR, LEPR, LGR5, LTBP3, LY96, LYN, MAF, MAFF, MAGEA12, MAGEA3, MAGEA6, MARCKSL1, MARS1, MAST2, MBP, METTL5, MFAP5, MGLL, MGP, MIA, MICAL2, MICALL1, MKI67, MLPH,
MMD, MME, MMP1, MMP2, MNAT1, MPC1, MT1F, MT1HL1, MTHFD2, MUC16, MUC2, MUC5B, MXRA5, MYH11, NAMPT, NANS, NARS1, NCAPD2, NCF2, NDEL1, NEK2, NFIL3, NIBAN1, NMU, NPDC1,
NPTX2, NR3C1, NRGN, NRIP1, NSMAF, NUCB2, NUPR1, NUSAP1, P2RX5, P4HA2, PCK2, PDGFA, PEA15, PEG10, PFDN2, PFKFB3, PGAM1, PGM3, PHGDH, PIK3R4, PLAC8, PLAGL1, PLAUR, PLK1, PLOD2,
PLP1, PLPP1, PMAIP1, POSTN, PPIB, PRDX2, PRKAR2B, PRKCD, PRSS23, PSAT1, PSIP1, PSMB6, PSMB8, PSMB9, PTCH1, PTMA, PTP4A1, PTPRZ1, PYCR1, RAB15, RALA, RCN1, RDX, REEP1, REXO2,
RGL1, RHOQ, RIOX2, RIPK2, RND3, RNF114, RPP40, RPS6KA1, RRAS2, RRP12, S100A4, S100B, SAMD4A, SARS1, SCD, SCGB2A1, SDF2L1, SEC22B, SEC24D, SEC31A, SECISBP2L, SEL1L3, SERP1, SERPINA3, SERPINE2,
SERPINF1, SESN1, SFRP1, SH3BGR, SH3GLB1, SHMT2, SHROOM2, SIK1, SKAP2, SLC16A3, SLC1A4, SLC26A2, SLC2A10, SLC35B1, SLC35F2, SLC38A6, SLC39A14, SLC39A8, SLC3A2, SLC5A3, SLC6A8, SLC7A1, SLC7A11, SLPI, SMAD3,
SNX1, SORBS1, SORL1, SOX10, SOX2, SOX4, SPAG4, SPARC, SPOCK1, SPP1, SPTBN1, SQLE, SRGN, SRP19, SRP72, SRPRB, SRPX, SSBP2, ST6GAL1, ST6GALNAC2, STC2, STMN1, STOM, STT3A, SYNM,
TAP1, TARS1, TCEA1, TDO2, TECR, TF, TFAP2C, TGFA, TGFB1, TGFBR2, THBS1, TIAM1, TIMP3, TIPARP, TKTL1, TM7SF2, TMEM255A, TMSB15A, TNC, TNFRSF10B, TNS3, TOP2A, TP53, TPM2, TRAF5,
TRAM1, TRBC1, TRIB2, TRIB3, TRPM4, TSC22D3, TTC3, TUBB2B, TUBB3, TUBB4B, TXNL4B, UAP1, UBE2S, UFM1, UPP1, VCAM1, VCAN, VEGFA, VGLL4, VSNL1, WARS1, WIPI1, WT1, WWTR1, XBP1,
XPOT, YARS1, YIF1A, ZCCHC24, ZNF217, ZNF410

Set: BRAF.DDR2.FGFR1.FLT1.FLT3.FLT4.KDR.KIT.PDGFRB.RAF1.RET BRAF001 A375 24H:BRD-K23984367-001-04-2:10
